Gene set: BRD-A79768653_sirolimus_HA1E_24_h_1.11_um
Species: Homo sapiens
Database: Harmonizome dataset LINCS L1000 CMAP Signatures of Differentially Expressed Genes for Small Molecules
Set type: small molecule perturbation
Association: gene-small molecule associations by differential expression of gene following small molecule perturbation
Measurement: gene expression by L1000 assay

Increased expression (34):
1060P11.3, AMOTL2, AQP1, ATP8B4, CCL2, CD93, CDKN1A, CEACAM6, DCN, DSP, EDN1, EFNA1, ENPP2, FARP1, GADD45B, GALC, GAS1, INHBA, MMP12, MYC, NOTCH3, NREP, PDLIM5, PLEKHM1, PODXL,
POSTN, PROM1, PRR16, QPCT, RAD23A, SCYL3, SULF1, TOR1A, TYROBP

Decreased expression (54):
ADGRG1, AHNAK, AKAP12, ALDOC, ARG2, ASNS, BCAT1, BHLHE41, BNIP3, BST2, CD44, CLU, DDIT4, DHRS2, ELOVL5, EMP3, ENO1, FABP5, FAM162A, GLIPR1, GSTM1, GSTM2, HK2, HMOX1, HSPB8,
LEF1, LOC100505650, LRP4, MSLN, NFIL3, NPM1, NQO1, OPHN1, P4HA1, PAX8, PFKP, PGM1, PHGDH, PIK3R3, PLAC8, RBP1, RNASET2, RPL27A, RPS11, S100A10, SERPINE2, SLC39A14, SPAG4, SPON1, STC2,
SYBU, TFRC, TMT1A, USP6NL
